TUSC2
Homo sapiens, Harmonizome dataset CM4AI KOLF21J CRISPRi Gene Perturbation Atlas

tumor suppressor candidate 2. This gene is a highly conserved lung cancer candidate gene. No other information about this gene is currently available. [provided by RefSeq, Jul 2008] (NCBI Entrez Gene Database, 11334)

Set type: gene perturbation
Association: gene-gene perturbation associations by differential expression of gene A following perturbation of gene B
Measurement: gene expression by RNA-seq

Increased expression (209):
CSRP3, BLK, GJB3, AIFM3, SLC22A13, LRG1, BCL7C, RPE65, DIRAS3, MYCT1, AZGP1, RRAD, CASP4, DNAJC5B, FBRSL1, OR52H1, SLC26A9, SERPINA11, RAX, FOXA2, HES7, KRT24, FHL5, SPRR1B, ACY3,
GSTT2, MYL7, LOC105378220, SLC22A7, XAGE3, HACD3, ENC1, SGCA, C2orf78, SPDYE11, OCSTAMP, ADGB, C1orf141, C9orf152, NLRP10, EDDM3A, LCN12, LCN15, CD68, CRIP1, PFKFB1, NYAP2, DNAAF19, ARMCX5-GPRASP2, ARL14EPL,
PARVG, RNF183, HNF1B, SOAT2, OR10AG1, SAMD11, RASAL3, LY6K, SPATA22, RSPH4A, CIMIP7, TEX53, SPMIP3, LOC124904542, TRARG1, RTL9, GPX5, CXCL13, ELOVL3, KLRF2, APOBEC4, SLC22A16, TAS2R5, TAS2R9, FABP9,
PIGZ, GJA3, FOXQ1, LURAP1L, MYBPHL, ZNF98, FPR1, FPR2, SCRT2, NPIPB9, C3orf80, VSX2, TNFRSF19, RHOXF2, KLHL31, COX7A1, FRMD7, PDE6A, THTPA, SLC29A2, TRIM55, ENTPD8, C22orf42, C2CD4B, FOXE3,
P2RY13, LYL1, IL1B, TAF7L, TPSB2, CLRN1, PKHD1L1, GCOM1, ANKRD65, CAMK2B, GML, GOLGA6B, PLET1, F2RL2, THBD, P2RX2, ZEB1, SCNN1B, GPR61, CTSO, SLC38A3, CLEC18B, SMPD1, ZNF831, VMO1,
CFP, ANKRD55, RBM20, PRPH, HK3, ZC3H11D, MSR1, ITGB3, SLC17A8, TF, TH, ITGAM, SLC36A3, CST4, METTL21C, CD80, NAT16, RNF222, HHIPL2, SLC7A4, EPO, PLGLB2, TOPAZ1, PF4V1, GALNT15,
ABCD2, FAM81B, NRSN1, FXYD3, MAGEC3, ASCL3, ISX, TEX35, PSMA8, PLA2G4E, GP1BB, TMEM132D, CCL25, SPZ1, ACOX1, TP53AIP1, CNTF, APOH, CEBPE, ZNFX1, MGAT4A, RNF38, CDT1, ARHGEF38, TMEM59L,
GH2, UPK3A, MGAM, MTRF1L, ETNK1, YPEL5, EVI2A, TMEM175, ERBB2, CLUL1, KCNS3, ZBTB21, RALGAPA1, MAP3K12, FCHSD1, ANXA2, ACADM, PPIF, ZSCAN5A, BRMS1, TNFRSF11A, COL8A2, PHPT1, HS3ST5, HYCC2,
SMARCA1, CYFIP1, BBOF1, TRMT2A, TSPAN11, PUS1, CDKAL1, MRNIP, CGAS

Decreased expression (116):
GLRA3 SPESP1 CNTNAP4 CD160 MUC1 THAP10 RXFP1 WDR87 CUL4B CCL2 CMYA5 B3GALT4 MADCAM1 DGKZ DNAAF3 ATG4C B3GNT3 SLC44A2 LAP3 PTGER3 SOX7 ENPP3 MCHR1 STAT2 REX1BD
CRYZL2P-SEC16B LRRC51 PTGR3 ATP5MGL KRABD3 FMO3 ABHD15 TIMM21 SMPDL3A SNRPB ACTL10 ACHE TNFSF13B CLIP4 MEX3D SLC12A5 LRTM3 RAD21 LYG2 DSC3 TMEM187 ENTPD3 GABRR1 TSPAN10 CD248
PKLR DCLK2 AKNAD1 DNAH12 ARR3 SV2B FOXP2 TEX11 UFSP1 NPM2 CDC20 NICN1 SLC17A7 LMX1B PSG3 GDPD3 NAA50 ALG5 CCNO GDAP2 RASL11A PEX2 CUTC ASCC1 COL12A1
VPS39 FAHD1 ADAMTSL4 C5 CACYBP NDUFS4 CASC3 KCNE3 INSYN2B FPGT TLR5 SAC3D1 H3C7 PSMB7 DGCR8 DDX51 DCUN1D4 TET3 ZNF311 ASPH DGAT2 KCNIP4 MOGAT1 LDHAL6A FKBP4
TMED6 ZGPAT APCDD1 CPNE9 ZNF230 SLITRK3 ZNF774 DRC8 INSR SUMO4 SASS6 TLE3 MRPL18 PAPSS2 PRICKLE3 AGA
